Organism: Homo sapiens
Source: Enrichr library LINCS L1000 Chem Pert
Set type: genes differentially expressed after treatment with a drug or compound
Resource: https://clue.io/

Up-regulated or higher (89):
HMOX1 ENPP1 SPACA9 FNDC3A WSB1 CLU ITGA4 MIA2 PCBD1 MYCBP2 CADM4 HIGD1B CD47 IGF2R EPHA3 TBC1D1 CLEC4A EPM2A RENBP MYO10 IGHMBP2 PKP3 LMO4 MISP USP15
PI3 CAPN10 TRIM13 ENSA CA3 IL13RA1 ICA1 C11orf71 KAT8 MLEC CCDC92 PHKA1 PROS1 SYNRG CCKBR GCLC ADAR BBIP1 EIF1AX LDB1 COPS8 PAGR1 AGL HTR5A DCAF6
FASTKD5 NPHP4 ETV2 STK10 ITGA2B JUN BAIAP2 PREPL ITGBL1 AAGAB NRF1 NOTCH2 PTK2B COPS7B EI24 ITGB1BP1 ALOX5AP NPRL3 CEP68 TEAD3 RAP1GAP CDC14B AKAP13 ABCC6 HNRNPA3
ADCY9 CTSL COL1A1 FBXO9 LILRB3 ARHGAP11A EXT1 FSCN1 DPT EYA2 PRCP JPT2 PYGL CHRNG

Down-regulated or lower (96):
ZSCAN16, NPHS2, CLPP, ATP6V1D, AKR1C1, TIPARP, ATRX, TIMCC, DOCK9, ZNF79, IDH2, CHST3, ASGR2, RARB, RAI14, ARNT, AURKA, FGFR2, CRYZL1, ZYX, COBLL1, ARHGAP25, AKAP13, ASS1, ZNHIT2,
CLTB, ZNF787, DKC1, ABCC3, DDX3X, TMEM258, PNLIPRP2, E2F4, ZNF91, FBXO46, DEPDC5, ACADL, GOLGB1, CADM3, ZNF83, CAPRIN1, AMZ2, ZNHIT6, NIBAN1, CETP, TNIP1, ITGB3, BGN, ZSCAN12, ZNF821,
CAPNS1, SRC, ATP2A3, BABAM2, DNAL4, BAMBI, EPS8, GOSR1, SLC30A10, AOAH, EVA1B, TARBP1, DNASE1L1, ZZEF1, ACSBG1, MYBL2, CD86, ESS2, NPBWR2, ST3GAL6, BTC, CENPN, PMP22, B4GALT7, APOOL,
CCNF, FAM135A, AKTIP, PMPCA, GDI2, HSPH1, FXYD5, ADAMTS2, AGGF1, NR2F6, ZNF783, ZNF862, DNAJC16, ADCK2, NPHS1, BBX, DUSP4, LPGAT1, IGHM, GYG2, HADHA

Set: CPC016 A549 6H-wortmannin-10.0
